Organism: Homo sapiens
Source: Harmonizome dataset Tahoe Therapeutics Tahoe 100M Perturbation Atlas
Set type: drug perturbation
Association: gene-drug perturbation associations by differential expression of gene following drug perturbation
Measurement: gene expression by RNA-seq

Increased expression (100):
- COL6A3 (collagen type VI alpha 3 chain)
- IGFBP3 (insulin like growth factor binding protein 3)
- PLOD2 (procollagen-lysine,2-oxoglutarate 5-dioxygenase 2)
- GAPDH (glyceraldehyde-3-phosphate dehydrogenase)
- NALF1 (NALCN channel auxiliary factor 1)
- SERPINE1 (serpin family E member 1)
- NLGN1 (neuroligin 1)
- PTPRD (protein tyrosine phosphatase receptor type D)
- ITGA2 (integrin subunit alpha 2)
- PDE4D (phosphodiesterase 4D)
- CD44 (CD44 molecule (IN blood group))
- MKI67 (marker of proliferation Ki-67)
- IMMP2L (inner mitochondrial membrane peptidase subunit 2)
- ASPH (aspartate beta-hydroxylase)
- ZC3HAV1 (zinc finger CCCH-type containing, antiviral 1)
- VCL (vinculin)
- IGFBP5 (insulin like growth factor binding protein 5)
- TOP2A (DNA topoisomerase II alpha)
- FBXL7 (F-box and leucine rich repeat protein 7)
- KPNA4 (karyopherin subunit alpha 4)
- DCBLD2 (discoidin, CUB and LCCL domain containing 2)
- ITGA3 (integrin subunit alpha 3)
- WWOX (WW domain containing oxidoreductase)
- PTK2 (protein tyrosine kinase 2)
- ASPM (assembly factor for spindle microtubules)
- FGF13 (fibroblast growth factor 13)
- SETBP1 (SET binding protein 1)
- CALM2 (calmodulin 2)
- CDH12 (cadherin 12)
- KCNQ5 (potassium voltage-gated channel subfamily Q member 5)
- PLEC (plectin)
- ECE1 (endothelin converting enzyme 1)
- DDX60 (DExD/H-box helicase 60)
- BMPR2 (bone morphogenetic protein receptor type 2)
- WLS (Wnt ligand secretion mediator)
- AUTS2 (activator of transcription and developmental regulator AUTS2)
- SYNE2 (spectrin repeat containing nuclear envelope protein 2)
- ADGRB3 (adhesion G protein-coupled receptor B3)
- CD55 (CD55 molecule (Cromer blood group))
- SDK1 (sidekick cell adhesion molecule 1)
- SNED1 (sushi, nidogen and EGF like domains 1)
- HSP90AA1 (heat shock protein 90 alpha family class A member 1)
- GFPT2 (glutamine--fructose-6-phosphate transaminase 2)
- ITGA5 (integrin subunit alpha 5)
- IFIT2 (interferon induced protein with tetratricopeptide repeats 2)
- AHR (aryl hydrocarbon receptor)
- SMC4 (structural maintenance of chromosomes 4)
- APLP2 (amyloid beta precursor like protein 2)
- ITGA6 (integrin subunit alpha 6)
- RIGI (RNA sensor RIG-I)
- NRXN3 (neurexin 3)
- LAMC1 (laminin subunit gamma 1)
- ITGB1 (integrin subunit beta 1)
- EMP1 (epithelial membrane protein 1)
- WWTR1 (WW domain containing transcription regulator 1)
- SPIDR (scaffold protein involved in DNA repair)
- LRP1B (LDL receptor related protein 1B)
- SIPA1L1 (signal induced proliferation associated 1 like 1)
- AKAP12 (A-kinase anchoring protein 12)
- RSAD2 (radical S-adenosyl methionine domain containing 2)
- OSMR (oncostatin M receptor)
- NAV2 (neuron navigator 2)
- IGF2 (insulin like growth factor 2)
- TIMP1 (TIMP metallopeptidase inhibitor 1)
- SVIL (supervillin)
- NFE2L1 (NFE2 like bZIP transcription factor 1)
- FLNA (filamin A)
- FANCI (FA complementation group I)
- C3 (complement C3)
- HSPA8 (heat shock protein family A (Hsp70) member 8)
- CEP128 (centrosomal protein 128)
- PITPNC1 (phosphatidylinositol transfer protein cytoplasmic 1)
- SAMD9 (sterile alpha motif domain containing 9)
- IFIT3 (interferon induced protein with tetratricopeptide repeats 3)
- HERC5 (HECT and RLD domain containing E3 ubiquitin protein ligase 5)
- UBC (ubiquitin C)
- BCAR3 (BCAR3 adaptor protein, NSP family member)
- STS (steroid sulfatase)
- TGFBI (transforming growth factor beta induced)
- CTSB (cathepsin B)
- CENPF (centromere protein F)
- UBASH3B (ubiquitin associated and SH3 domain containing B)
- JUN (Jun proto-oncogene, AP-1 transcription factor subunit)
- ZSWIM6 (zinc finger SWIM-type containing 6)
- ATP2B1 (ATPase plasma membrane Ca2+ transporting 1)
- DIAPH2 (diaphanous related formin 2)
- MPP2 (MAGUK p55 scaffold protein 2)
- STK24 (serine/threonine kinase 24)
- CEP112 (centrosomal protein 112)
- HMGA2 (high mobility group AT-hook 2)
- FHL2 (four and a half LIM domains 2)
- DOCK7 (dedicator of cytokinesis 7)
- ADGRA3 (adhesion G protein-coupled receptor A3)
- EGR1 (early growth response 1)
- H1-4 (H1.4 linker histone, cluster member)
- PSMD1 (proteasome 26S subunit, non-ATPase 1)
- PRSS23 (serine protease 23)
- MACF1 (microtubule actin crosslinking factor 1)
- ZC3H12B (zinc finger CCCH-type containing 12B)
- KTN1 (kinectin 1)

Decreased expression (100):
HSPA5, CXCL8, NDRG1, TMSB10, EGFR, ZCCHC7, TTC3, VIM, MDM2, KCNMA1, SBF2, GARS1, INHBA, CADM1, GOLGA4, GOLGB1, HSP90B1, CANX, P4HB, SEMA5A, COG5, COPB1, PTMA, SEC31A, COPA,
RABGEF1, GFPT1, SEC24D, HSP90AB1, CALD1, SCFD2, ANKIB1, HSPA9, FTL, SRP54, PABPC1, GDF15, AP3B1, FNIP1, HDLBP, HDAC9, LMAN1, TNNC1, STC1, ANKRD17, KDELR2, MORF4L2, CDK13, ANKRD11, MT2A,
AVL9, RAB1A, GBE1, PIK3C2A, TNKS, ZFAND3, MON2, USP36, SUCO, RTN4, BIRC6, CLTC, FNDC3B, P4HA1, NBEAL1, MBD5, IGF2BP3, AKAP9, CNOT2, LDHA, GNAS, LRRC49, SEC61A1, HM13, GPR173,
RARS1, MAP4, EXT1, ACBD3, RNF216, CD109, EIF1, IARS1, ZFC3H1, CLINT1, SUPT3H, SND1, MMP12, ASCC3, CDPF1, COPB2, PMM2, LOX, TMEM39A, GLG1, RRBP1, GOSR1, EIF2AK3, ZMYND8, ZNF395

Set: Pyridoxine (hydrochloride)_H4
Pyridoxine (hydrochloride) perturbation in H4 cell line (Tahoe Therapeutics)
